# AE-15-KH69_1uM

Organism: Homo sapiens
Source: Harmonizome dataset NIBR DRUG-seq U2OS MoA Box Gene Expression Profiles
Set type: drug perturbation
Association: gene-drug perturbation associations by differential expression of gene following drug perturbation
Measurement: gene expression by RNA-seq

Dose=1uM, CyPPA, Small Conductance SK(Ca) 2.3 (SK3, SKCa3, hKCa3) Channel Activators targeting KCNN2, KCNN3 (Novartis, 909822)

Increased expression (2):
RPS18, NCAPD2

Link: https://pubchem.ncbi.nlm.nih.gov/compound/909822
